Organism: Homo sapiens
Source: Enrichr library LINCS L1000 Chem Pert Consensus Sigs
Set type: genes differentially expressed after treatment with a drug or compound
Resource: https://maayanlab.cloud/sigcom-lincs/#/Download

Up-regulated or higher (250):
ABHD4, ABLIM1, ACKR3, ACTC1, ACTG2, ADCY9, AHNAK, AHNAK2, AKR1C3, ALDH2, AOPEP, AQP1, AQP3, ARID5B, ARMCX3, ARMCX6, ASS1, ATF3, ATP1B1, ATP2B4, AUTS2, BBOX1, BDH2, BLNK, BLVRB,
BST2, C1R, C1S, C3, CADM1, CAPN1, CASP7, CAT, CCL2, CCN3, CDKN1B, CDR2L, CFB, CFD, CLIC3, CLU, CNN1, COBLL1, COL1A1, COL5A1, COL5A2, CREB1, CRIP1, CRYAB, CSRP2,
CSTA, CXCL12, CXCL14, CYB5A, CYP1A1, CYP4B1, DAAM1, DCAF6, DDX60, DEPP1, DERA, DKK3, DMD, DNAJB2, DSC3, DSTN, DYNLT1, EFEMP1, EFNA1, ELN, ENAH, EPB41L1, ERBB2, F13A1, FADS2,
FADS3, FEZ1, FGFR3, FILIP1L, FLRT3, FOLR1, FOSL2, FSTL1, FSTL3, GADD45B, GATM, GBP1, GJA1, GPC1, GPRC5B, GSTA1, GSTM3, HBB, HCFC1R1, HERC6, HILPDA, HMGCS1, HMGN3, HMOX1, HSPB1,
HSPB8, HSPG2, ID2, ID3, IDH2, IFI27, IFI35, IFI44L, IFI6, IFIT1, IGFBP3, IGFBP5, IGSF3, IL32, IMPA2, IRF7, IRF9, ISG15, ITGAV, JCHAIN, JUP, KRT10, KRT13, KRT14, KRT15,
KRT16, KRT17, KRT5, KRT6A, KRT6B, KRT7, LIMCH1, LIMK2, LOX, LTF, LY6D, LYPD3, MAF, MATN2, MBNL2, MEIS2, MGP, MGST3, MID1, MINDY1, MLLT11, MN1, MRPL49, MSRB2, MUC1,
MVP, MX1, MXRA5, MYL6, MYL9, MYLK, NAT1, NEDD9, NFKBIA, NHERF1, NREP, NUPR1, NXN, OPTN, OSR2, PALLD, PDCD4, PDGFC, PDGFD, PDLIM1, PDZK1, PDZK1IP1, PGGHG, PHACTR2, PHYH,
PIK3C2B, PIK3R3, PIR, PKIG, PLAGL1, PLEKHF2, PPIC, PPP1R3C, PRDX2, QKI, QPRT, RAB25, RAB9A, RASSF2, REEP1, RFX5, RHOB, RHOD, RIT1, RTL8C, S100A10, S100A2, S100A7, S100A8, SCRG1,
SELENBP1, SELENOP, SERPING1, SFN, SH3BGRL, SHOC2, SLC15A2, SLC2A6, SLC7A7, SLPI, SMAP1, SPRR1A, SPRR1B, SPRR2B, SSBP2, ST6GALNAC2, SYBU, SYNC, SYNPO, TACSTD2, TAGLN, TAGLN2, TAX1BP3, TCF4, TLE1,
TMEM45A, TMT1A, TNFSF10, TNNC1, TNS1, TP53I3, TPD52L1, TPM1, TRIM16, TRIM29, TSC22D3, TTC39A, TUBA1A, TUBA4A, TYMP, UBE2L6, VAMP8, VAV3, VTCN1, WDR41, WFDC2, YPEL5, ZHX2, ZIC1, ZSCAN31

Down-regulated or lower (248):
ABHD2, ACOT7, ACOX2, ADCY3, ADGRE5, ADORA2B, AGPAT5, AGR2, AGTR1, AHCY, ALDH1A3, ANO1, ANXA10, APMAP, ARC, AREG, ASPH, AZGP1, B4GALT6, BCL2A1, BHLHE41, BOP1, BYSL, CAMK2N1, CCND1,
CD55, CDCP1, CDK1, CEACAM1, CEMIP, CHGB, CHI3L1, CHN2, CHST1, CKLF, CNIH3, COL6A3, COQ8A, CPD, CPVL, CSGALNACT1, CSNK1E, CST1, CTSK, CTSL, CXCL1, CXCL8, DCBLD2, DDX21, DHRS2,
DKK1, DNMBP, DOCK4, DTL, DUSP2, DUSP4, DUSP5, DUSP6, DYRK3, EDEM1, EFHD2, EGR1, EGR2, EGR3, EGR4, EIF3D, EIF4EBP1, EIF5A, ELK3, EMP1, ENC1, ENO2, ENPP1, EPHA2, EREG,
ETV1, ETV4, ETV5, EXOSC5, F5, FAM3C, FAP, FAS, FBP1, FGFR1, FJX1, FOSL1, FXYD5, G0S2, GALNT12, GALNT6, GDF15, GEM, GLG1, GLRX, GYPC, HBEGF, HK2, HMGA1, HMGA2,
HOMER1, HOXB2, HPCAL1, HSD11B1, HSD17B2, HSPA6, HSPD1, HSPH1, IER2, IER3, IFRD2, IGFBP1, IL13RA2, IMPDH2, INPP1, IPO7, IRS1, IRS2, ITGA2, ITGA3, ITGA6, ITGB5, ITPR3, KCNN4, KDSR,
KRT18, LCK, LIF, LIG1, LPXN, LYZ, MAFF, MBOAT7, MGLL, MLPH, MMP1, MMP12, MMP9, MTHFD2, MUC5B, MYBL1, MYC, NAV3, NELL2, NETO2, NFE2L3, NOLC1, NOP16, NPAS2, NPY,
NR4A1, NR4A2, NRGN, NRP1, NT5E, OSBPL3, P2RX5, PABPC4, PAEP, PCSK1, PDE4B, PDP1, PHC2, PHLDA1, PHLDA2, PITPNC1, PLA2G7, PLAT, PLAU, PLAUR, PLXNA1, PMAIP1, PNP, POPDC3, PRNP,
PSAT1, PTGS2, PTPN12, PTPRE, PTPRN2, QPCT, RAC2, RGS10, RGS17, RGS2, RNF128, RNF144A, RRM2, RSL1D1, S100P, SEMA3A, SERPIND1, SERPINE2, SFRP1, SH2B3, SLC17A7, SLC1A5, SLC20A1, SLC2A3, SLC35G2,
SLCO4A1, SMOX, SMURF2, SOWAHC, SOX9, SPRED2, SPRY1, SPRY2, SPRY4, SRM, SRPK1, SRPX, SRPX2, ST3GAL5, STC1, STEAP1, STX1A, SYNJ2, SYT1, TBC1D8, TESC, TFF1, TFF3, TFPI2, TGFA,
TGFBR2, TIAM1, TIMP1, TLR4, TM4SF1, TMEM158, TMEM97, TNFRSF10B, TOP1, TOP2A, TRIB1, TRIB2, TRIB3, TSPAN4, TSPAN5, TSPAN8, UBE2S, UPP1, WDR3, YRDC, ZMAT3, ZNF217, ZNF331

Set: Trametinib
